Organism: Homo sapiens
Source: Harmonizome dataset LINCS L1000 CMAP CRISPR Knockout Consensus Signatures
Set type: gene perturbation
Association: gene-gene associations by differential expression of gene A following perturbation of gene B
Measurement: gene expression by L1000 assay

Increased expression (250):
XIC SIRT3 CCN2 SELENOP IKBKE CD9 NFKBIE ENAH TUBB3 PXDN PEG10 MMP2 TNFRSF10B CCNA2 TUBB4B CADM1 CRK CXADR LOXL1 TUBB2A IL6R IFITM3 GNAO1 SFTPB AUTS2
PBX3 AGT MAN2A1 TNC SFTPA2 KLF6 POLR2L PAK1 CHI3L1 PMM2 EFNA1 HLA-F COL6A1 RFC2 C3 PLIN3 LRIG1 IFITM2 OSBPL10 F2R GLS TCTA SELENBP1 STEAP3 CTSZ
TICAM1 HLA-B ACTB GARS1 CMAHP PNMA2 YIPF5 CD151 CHKB IL32 KLF7 TOX GNAS PLEKHJ1 PLEKHB1 SYNJ2 CD84 SFTPC MCL1 TUBA1A STXBP1 INHBA HYOU1 RIC8A ZBTB35
PCNA MXRA7 DRAM1 CP NOP56 SNRPB ZNF665 PRNP ST6GAL1 YWHAH IARS2 MN1 VPS72 CD81 KCTD14 GAB2 EXOC5 OSMR SPINK2 AHCYL1 RHOB TNFAIP3 EIF5B HCP5 PRDX1
KRT18 FGFBP1 FSTL1 ZNF195 PGGHG ZMAT3 XPO7 MCM4 SLC35E1 MLXIP KIF2C CSNK1E ITGA6 RPS6KA3 SDC2 SC5D DKK3 TLK2 MKNK1 SIRPA LRRFIP1 TYMS ASPH ATP6V0E2 BACE2
GALNT6 RRM1 CX3CL1 PLEKHA1 MEF2A UBE3C NFATC3 TMEM176B DENND2B RBPMS NDFIP1 GRAMD2B TLCD3A OXA1L CAMKK2 TFPI2 GLG1 LAIR1 EPB41L4B AMPD3 DIPK1A CXCR4 EIF1AX THBS2 AP3D1
A2M RETREG1 LPP KRT1 INSR S100A2 NDRG1 ARHGAP44 RNF167 UBXN7 GALNT2 MAPRE2 NASP APLP2 ENO2 SV2A ALAS1 STK38L WFDC2 IMPA2 IPO7 GOT2 PCP4 CRLF1 SHC1
CYP2A6 MCF2L ZKSCAN1 CSF1R ADM COPA DEGS1 SPARC PKM CTSB AQP3 HIP1 SERPING1 SLC35G2 SPIN1 SH3BP4 ABHD17B SDC4 SGCE ANKS1B DSP CIT YBX3 SLC9D1 PSMA1
HLA-C SPRR1B DPYSL3 KLF13 PWWP3A PSMB5 SPTSSA FN1 HACD3 ALB GOLPH3 BTBD3 SRSF1 NCAPD2 SAA4 MFHAS1 MT1HL1 LMNB2 PPP2CB BGN MT1H TP53BP2 PGAM1 GPSM2 CLDN3
FGFR1 CERS2 RECQL EPS8L2 CDS2 DOCK4 CALR ADORA2B SMCO4 RAB3GAP2 NUP98 TRIB3 SLC34A2 ACTN4 IL17RA ENO1 USP9X YES1 EMP1 PHACTR4 PMEPA1 TCF3 SERPINE1 AMACR SPON1

Decreased expression (250):
S100P, CHP1, TCN1, NPY1R, RPS4Y1, CLC, ADIRF, CRISP3, DEFA4, ADI1, LCN2, LGALS13, CSTA, GALC, S100A9, RARRES1, NID2, MS4A3, DCN, CXCL8, OLFM4, SRGN, MSMB, TSPAN8, STEAP1,
EEF1A2, IFI6, NAMPT, S100A12, CSF2RB, EIF1AY, STK10, GYG1, TM4SF4, AKR1B10, ANXA3, BCL2A1, IFI27, SLC1A1, PIR, LXN, BASP1, APOD, HBB, ALDH3A1, BID, DNAJA3, CEACAM8, LTF, SAMSN1,
MDK, ENPEP, JCHAIN, ECM2, PRG2, CLIC3, CDC42SE1, LEPR, KRT19, MATN2, NPTX2, ABCG2, HMGN5, PLK1, ME1, CTSH, SPINT2, CD36, CYBA, TFF1, ACP3, KLK6, MEIS2, MAF, SORD,
FIS1, PSCA, TENT5C, ANXA10, SLC24A3, TFPI, AKR1C3, KDM5D, HEPH, MGAM, GMFG, ELANE, CYP4F3, TLR4, SLPI, ABCA8, CFH, SYNM, AGTR1, FABP4, PCOLCE2, GPRASP1, DCXR, TARP, FZD1,
TSPYL5, DERA, CPA3, PPA2, SERPINA3, LUM, TENT5A, SNAI2, PDZK1, HERC5, MORC4, PRKACB, SCUBE2, GABRP, TSPAN13, ANKRD46, PDZRN3, MIA, NDN, WNT5A, PLSCR1, PPIE, RNASE2, MLPH, CLGN,
GPX2, IL18RAP, MGP, TRAPPC3, AADAC, GSTM3, PLBD1, OGN, DCHS1, PCK1, HNRNPL, SRC, ADO, UGT2B28, CENPU, DBF4, HSD17B11, SCD, RGS1, KLRB1, NELL1, DMTF1, PLP1, UBE2E1, PDZD8,
HS3ST1, CRIPT, KCNAB1, FKBP11, ABHD10, CSGALNACT1, ABCA5, SRPRB, VCAM1, DNAJB4, ANXA4, VAMP8, AOC1, HSD17B2, CYP1B1, TCEAL2, KRT13, ALOX5, NR2F1, GLCE, DLEU1, ACE2, PDZRN4, PTGER2, MORF4L1,
ALDH1A1, OPN3, SLC26A2, PBX1, PPBP, ANXA13, GREB1, PLEK, PTP4A2, TIMP4, PPP3CA, TBC1D31, PBLD, FMO1, RHOT1, H1-4, BPI, ARL14, MBNL1, GATM, PAGE4, IFIT1, ARHGAP15, H2BC5, ISG15,
SSPN, IGFBP4, AQP9, ANXA1, ZIC1, DNAJC6, PLEKHF2, DLD, PELI2, MNS1, TWIST1, PDE1A, RLIG1, MT1M, NR2F2, ALDOB, DMXL2, ERI2, H2AC8, COPG1, MAGEA3, CAPZA2, EPCAM, CDC42, STON1,
NME4, KYAT3, PIK3CB, DDIT4, NCF4, SAR1A, KYNU, CRISPLD2, FTH1, KCNJ16, DYNC1I1, EIF5A, PLN, FCN1, MNDA, SVIL, NUDT4, CHRDL1, LOC105375355, PDIA3, ANKRD27, SFRP4, N4BP2L2, CCNB2, NUP50

Gene set: PLA1A
phospholipase A1 member A. The protein encoded by this gene is a phospholipase that hydrolyzes fatty acids at the sn-1 position of phosphatidylserine and 1-acyl-2-lysophosphatidylserine. This secreted protein hydrolyzes phosphatidylserine in liposomes. Three transcript variants encoding different isoforms have been found for this gene.[provided by RefSeq, May 2011] (NCBI Entrez Gene Database, 51365)
Link: https://ncbi.nlm.nih.gov/gene/51365
